6Mer Seed Toxicity Micrornas GSE135453 3
Homo sapiens, Enrichr library RNAseq Automatic GEO Signatures Human

Study: GSE135453
Set type: genes differentially expressed between conditions of a GEO RNA-seq study

Up-regulated or higher (250):
ABHD4, ACSF2, ALS2CL, ANGPTL4, ANTXR1, AP000769.1, APPBP2, ARHGAP1, ARHGAP29, ARID3A, ARRDC3, ATP8B1, ATP9A, ATXN1, BACH1, BDNF, BMF, BMPR2, BNIP3L, C1orf198, C1RL, C3, CABLES1, CABP7, CALCOCO1,
CALD1, CALU, CAMK2D, CBLB, CCDC80, CCDC9B, CCN2, CCNG2, CDC42BPA, CDC42EP3, CDKN1A, CEACAM19, CEBPB, CEMIP2, CFL2, CHD2, CHRDL1, CITED2, CLDN1, CLIC4, CNN2, COL1A1, COL4A5, COL5A2, CPA4,
CREB5, CREBRF, CTSB, CTSD, CUX1, CXCL8, CYBRD1, CYS1, CYTH3, DAB2, DCBLD2, DCDC2, DDIT4, DDX60L, DGKH, DKK3, DLG1, DNAJB6, DPY19L3, DRAM1, DUSP1, EDN1, EMP1, EPAS1, ESYT2,
F3, FAM167A, FBN1, FILIP1L, FLRT2, FN1, FOXL1, FOXN3, FSTL1, GAS6, GDA, GLRX, GNS, GOLGB1, GOPC, GPRC5A, GREM1, GSN, H2AC6, HBP1, HIF1A, HLA-E, HMGA2, ICAM1, IGFBP3,
IGFN1, IL18, IL1B, INHBA, ITGA3, ITGB2, ITGB8, ITM2B, JMY, KDM3A, KDM5B, KHNYN, KLHL24, L1CAM, LACTB, LAMC2, LAPTM4A, LDOC1, LEPROT, LGR4, LHFPL2, LIMA1, LIMCH1, LIMD2, LIMK1,
LIPA, LOX, LPIN3, LRP1, LTBP2, MACIR, MAGED2, MAP3K7CL, MAP7D3, MAPK8IP3, MEAK7, MEF2A, MEGF9, MFGE8, MIMS2, MMP14, MT1E, MT1L, MTURN, MVP, MXD4, MYL9, MYOF, NABP1, NBPF19,
NCOA3, NEDD4, NEDD4L, NEGR1, NEXN, NID2, NNMT, NR2F2, NRBP2, NREP, NT5E, OGFRL1, OPTN, OXTR, P3H2, PAIP2, PBXIP1, PCDHGA10, PCDHGC3, PCMTD1, PDE1C, PDE4DIP, PDP1, PGM1, PGPEP1,
PHLDB2, PIK3IP1, PJA2, PLAC8, PLAT, PLAU, PLCB4, PLCD3, PLIN3, PNRC1, PPME1, PPP1R3B, PRKCA, PSG1, PSG5, PTPN14, PXDN, RALGPS2, RAPGEF3, RBPJ, RHOBTB1, RIOK3, RND3, RNF144B, S100A6,
SAA1, SAT1, SATB1, SCG5, SEC22B, SEMA3C, SERPINB1, SH3BP4, SLC16A6, SLC2A3, SLC37A2, SLC38A2, SNAP23, SOD2, SORT1, SRGN, STAT2, STC2, STMN3, SYNE1, TACSTD2, TANC2, TBC1D2, TENM4, TGFB2,
TGFBR1, THBS1, TIMP2, TINAGL1, TMEM132B, TNFRSF6B, TP53INP1, TP53INP2, TPM1, TRIM22, TSC22D1, TSC22D2, TSPAN31, TUBA1A, TXNIP, UBE2H, UBE2W, VGLL4, VMP1, WDR1, WNT5A, WSB1, WWTR1, YPEL5, ZSWIM4

Down-regulated or lower (250):
ABCF1, ABCF2, AMD1, ANLN, ARHGAP11A, ARHGDIA, ASF1B, ASPM, ATAD2, AURKA, BIRC5, BRIX1, BUB1, BUB1B, BZW1, C19orf48P, CACYBP, CBX6, CCNA2, CCNB1, CCNB2, CCNF, CDC20, CDC25A, CDC25B,
CDC6, CDCA2, CDCA3, CDCA4, CDCA5, CDCA8, CDK1, CDK2, CDK4, CENPE, CENPF, CENPO, CENPU, CEP55, CEP78, CHAF1A, CHORDC1, CIP2A, CIT, CKAP2, CKAP2L, CKAP5, CKS1B, CLSPN, CLUH,
CSE1L, DDX11, DEPDC1, DHFR, DKC1, DLGAP5, DNAJC5, DNAJC9, DNMT1, DTL, E2F1, EIF4G1, ELOVL5, ESM1, ESPL1, ETV4, EXO1, FANCA, FANCD2, FANCI, FASN, FBXO5, FEN1, FKBP5, FOXM1,
GEMIN5, GINS4, GMPS, GNL3, GPAT4, GSTP1, GTSE1, H2AX, H2AZ1, HELLS, HJURP, HMGB1, HMGB2, HMMR, HNRNPAB, HSPA9, HSPD1, ICMT, IFRD2, ILF3, INCENP, IPO4, IQGAP3, KIF11, KIF15,
KIF18B, KIF1C, KIF20A, KIF20B, KIF22, KIF23, KIF2C, KIF4A, KIFC1, KNL1, KNSTRN, KNTC1, KPNA2, KPNA3, LIG1, LMNB1, LRRC59, MAD2L1, MCM10, MCM2, MCM3, MCM4, MCM5, MCM6, MCM7,
MCM8, MCMBP, MELK, MKI67, MMS19, MRPL3, MRPS2, MRTO4, MSH6, MYBBP1A, MYBL2, NAA15, NAE1, NASP, NAT10, NCAPD2, NCAPD3, NCAPG, NCAPG2, NCAPH, NDC1, NDC80, NEK2, NETO2, NMD3,
NOP2, NSD2, NUP153, NUSAP1, ODC1, ORC1, PA2G4, PABPC4, PAICS, PBK, PCNA, PFAS, PHF19, PIEZO1, PLK1, PLXNA2, PNP, POLD1, POLD3, POLE, POLQ, PPM1G, PPRC1, PRC1, PRR11,
PSAT1, PTTG1, RACGAP1, RAD51AP1, RANBP1, RANGAP1, RARS1, RECQL4, RPL14, RPL22L1, RRM1, RRM2, SACK1D, SDC1, SETD3, SFN, SFXN1, SGO2, SHCBP1, SLC1A5, SLC29A1, SLC5A6, SLC7A5, SMC2, SMC4,
SMPD4, SNRPB, SPAG5, SRPRB, SRSF7, SSRP1, STIL, STIP1, SUPT16H, TACC3, TAF15, TAP2, TCF19, TCOF1, TFRC, TGFB1, TIMELESS, TK1, TMEM109, TMEM97, TOMM40, TONSL, TOP2A, TOPBP1, TPM3,
TPX2, TRAP1, TRIP13, TROAP, TSR1, TTK, TUBA1B, TUBB, TUBB4B, TXNDC5, TYMS, UBE2C, UBE2S, UHRF1, UNG, USP1, VRK1, WBP11, WDHD1, WDR43, XPO6, YWHAH, ZNF367, ZWILCH, ZWINT
